# PHB2

Organism: Homo sapiens
Source: Harmonizome dataset CM4AI KOLF21J CRISPRi Gene Perturbation Atlas
Set type: gene perturbation
Association: gene-gene perturbation associations by differential expression of gene A following perturbation of gene B
Measurement: gene expression by RNA-seq

prohibitin 2.  (NCBI Entrez Gene Database, 11331)

Increased expression (367):
PKD1L2, DPP4, LRRC7, NUDC, E4F1, KLC2, TLR2, KDM6B, LBP, TOP3B, NRG2, WASHC3, PPARA, JUNB, SNED1, ZBTB48, CABLES2, MPPED2, FRMD8, RELA, THAP6, TICAM2, SH3BP5L, CCDC22, PCYT1B,
FGD3, CD44, MVP, LMBRD2, WDR31, KLHDC9, SLC68A1, TP53INP2, TAP1, ZNF768, PLK3, FGFRL1, PRSS23, CLIC2, ZNF280B, TRAF6, GRM1, MLF1, PDP2, CREG1, C17orf75, AP4S1, CD4, GOLGA1, ADAMTS15,
LDHD, SERPINE1, SMN1, SOX9, PPARGC1A, NUAK2, CARD14, SLC6A2, ALDH4A1, PDE6G, ADAMTS5, LNP1, SPINK4, PDE6B, DDIT4L, UNC13D, SLC25A20, F7, ATF3, SH3RF2, FBXW9, ELK1, KIAA2012, SMIM5, CRIP1,
PDE4DIP, PDZK1, KIF24, IFI6, ZNF699, LRRIQ4, CAMSAP3, CA2, CXCL3, TRPC3, AZGP1, SLC25A48, VSTM2A, PTGES3L, ADH6, DDR2, ARHGAP36, NUDT8, SPOCD1, SCNN1G, ACIN1, CTNNB1, ASPA, FCRL5, LZTFL1,
ZBTB45, SLC25A19, TNFRSF11B, MYO5C, JCAD, ARSL, ODAD1, PRXL2B, MYORG, SEPTIN4, HPSE, TUBGCP6, APOBEC3D, GTF2IRD2, GSG1L, FMO1, STMN2, DUSP8, HEY1, ZNF225, SEPTIN5, POGLUT3, RAMACL, SHLD3, C17orf113,
SAXO4, GVQW3, SYT15B, SPEGNB, SPMIP2, C20orf204, SNORC, INKA1, POU2AF3, RIPOR3, FLACC1, SPACDR, FNDC11, CCDC192, TMEM269, ABCC10, NEURL1, CD40, SUMO4, IL7, ZNF777, GDF15, FAM186A, SLC12A5, PRR4,
GCAT, SNX22, EIF2AK1, GZF1, ANGPT4, HAAO, CAPN12, HYI, TSPOAP1, IRF5, NYNRIN, CLDN20, SLC22A1, ANKRA2, ALOX5, TMEM170B, BAALC, ZNF443, DOK1, TMEM196, POU2F3, CDKL4, ATP2B2, BAK1, RNF103,
NOXA1, GDF3, PCSK1N, FAM133A, ZNF350, CAMKV, RASSF6, C8orf58, EPS15L1, SLC52A3, ZNF628, KIF21A, SMIM23, CNKSR1, HSPA1B, STAMBPL1, TMED6, NPHS1, RNF123, PCDH17, PCDH19, HELZ, TEKT5, MROH9, LIMCH1,
APOC2, CRYBB2, PXMP4, EFCC1, CCDC158, TMCC2, RPA1, PCDHGB1, UBE2D2, CABP7, FBXO32, CTF1, ARHGAP27, ADORA1, BTNL8, TNN, DYDC2, RAD21L1, CLIC5, VIL1, AVPI1, RELT, CFAP44, CFAP47, CNR1,
KCNA3, BHMT, GPR149, DAGLA, RIN1, GLIPR1, ADGRL4, PPP1R26, ZBTB7C, GALNTL6, DLEC1, CCDC175, GOLGA8T, SYT5, C22orf31, ANKFY1, FBXO15, NMBR, WDR13, RBM24, ARL9, SLC17A8, RSBN1, DAAM1, SERPINI2,
TOM1L2, ARFRP1, KIFC3, ZNF510, USP9X, RILPL2, CLEC4A, NCR1, UBXN10, ADGRD2, SDR42E2, CTSF, ART1, ZNF774, ALDH1A2, FGF14, ALDH1A3, FGF18, RUMY2, CYP4Z1, TRAPPC2B, STARD5, MT1G, SLC30A10, HRK,
PAQR4, DDX4, SHKBP1, KCNJ14, ITPKB, SSPN, MDN1, EIF1AD, SGK2, PYGM, POU5F2, ADAM29, MLKL, ADRA1D, UBR3, FOXO4, TICAM1, MADCAM1, ADM5, SEMA7A, AOC3, COCH, TIGD7, CFAP54, DNAJC28,
WDR72, TMEM150B, TBC1D25, IKZF3, MFSD6L, OVCH2, TSHZ1, PHOSPHO2, ZHX1, NEK5, NAP1L5, TMIGD3, ZXDB, EXOSC6, ST8SIA4, ARHGEF28, CDK5R1, BLOC1S3, ANKRD45, TSPEAR, PGM1, DPH7, KIF2A, SCYL1, C1RL,
SEC23IP, A2M, SLC26A11, SLC8B1, SRSF8, SIPA1, CLCN2, ARIH1, TUBB6, GLO1, ELOVL1, SEMA6D, MYL12A, EMB, GPR173, TBCA, TEAD2, CDK5RAP2, EFTUD2, CIB1, CRCP, UBLCP1, LRRC40, VEZT, WIPI2,
GSTA4, ATP11A, ZNF398, ZNF148, CS, RAD51B, TMTC4, HELLS, TET1, NHERF2, SYT12, HRAS, TMEM127, ZNF79, FBXW11, GNG12, HBS1L

Decreased expression (197):
HSPA13, SFR1, ZMIZ2, DCTN6, FAM219B, ASPHD1, NAA40, AMPH, SLC9A7, B4GAT1, MEAK7, PAQR3, TLCD1, MDFIC, NASP, NDUFA6, CD63, NOC4L, NMNAT1, LGALS8, ESPN, MPP3, MRPL21, GDE1, MPP2,
SPRY3, WNT5B, SGIP1, PSMD9, POLM, MKS1, AMACR, CTDNEP1, ANXA3, CENPF, TEN1, GRIK1, ATAD3A, NR4A1, APLP1, UBE2V1, PHKG2, SPRTN, RBM4B, RBM43, TMEM43, CEACAM1, MGAT4A, DIP2B, CLDN10,
PDE4C, TMOD2, MEGF11, MMUT, EEF1AKMT1, CBLN1, SMARCA2, ZSWIM5, PRKAG2, CCBE1, DUSP16, WIPI1, RNF10, SLC22A17, SCARA3, NDUFS4, IFI27L2, RPS19, RMP64, CLDN1, ZBTB12, PHAF1, MATN3, HDAC6, ZNF384,
KCTD17, ARL2, C8orf33, UFSP1, YBX1, UBE2L6, RARG, RBFOX3, PIR, DYNLT3, CA5B, CD58, NPC2, NR5A2, ASAH1, PCDH18, SYT2, RPL6, IL13RA1, SLC25A53, TMEM132B, SIPA1L2, SLC9B1, TSEN2, ZDHHC8,
MIIP, FAM76B, NIBAN2, VWA5A, TCF15, DNAI4, KIF7, TMEM109, TMEM138, CENPW, AP2A1, TRAPPC1, SYNE4, PIGP, EIF4A1, ERO1A, HIVEP2, MIER2, RXYLT1, PKN3, UGDH, NRG1, GNE, PTGR2, RBM14,
MAP2K4, SSR3, CD24, RAB6A, MACROD1, SEM1, SMIM26, ANKLE1, CLEC11A, KLC4, ENKD1, TOR1AIP1, MGST2, DPY19L4, NBPF1, RGS14, SSH3, FABP7, TMEM198, RCCD1, CHGA, CHST3, SHOC1, THAP2, CCNH,
FBXO41, GALNS, POLR3GL, CPNE9, D2HGDH, ARMH4, VKORC1, PPP1R7, H1-3, EIF1, SMIM7, ATP5F1E, LIAT1, ENTPD6, BOC, NALF2, TRMT9B, ZNF416, HUS1, TPGS1, MSRB3, SCAND1, NRL, SERPINF1, TRHDE,
TAC3, PIAS3, PCTP, KCNN1, AAR2, NEURL4, ZNF177, IRAK1, PPARD, NOA1, ARL6, SNX12, TMEM18, TSPAN11, CCDC86, PDP1, TMEM42, FHOD1, PIP4K2C, NFKBIZ, LDHB, DDX19A
